CPC019 A375 6H-BRD-K55827386-10.0
Homo sapiens, Enrichr library LINCS L1000 Chem Pert

Set type: genes differentially expressed after treatment with a drug or compound
Resource: https://clue.io/

Up-regulated or higher (30):
- ABCA5 (ATP binding cassette subfamily A member 5)
- ABCA6 (ATP binding cassette subfamily A member 6)
- ABI2 (abl interactor 2)
- ACBD3 (acyl-CoA binding domain containing 3)
- ANGPT2 (angiopoietin 2)
- ATF1 (activating transcription factor 1)
- BMP3 (bone morphogenetic protein 3)
- C11ORF48
- CAPN9 (calpain 9)
- CD47 (CD47 molecule)
- CDHR1 (cadherin related family member 1)
- CSK (C-terminal Src kinase)
- CYLD (CYLD lysine 63 deubiquitinase)
- DTNA (dystrobrevin alpha)
- EID1 (EP300 interacting inhibitor of differentiation 1)
- ERC2-IT1 (ERC2 intronic transcript 1)
- ERLIN1 (ER lipid raft associated 1)
- HAVCR1 (hepatitis A virus cellular receptor 1)
- HNRNPH3 (heterogeneous nuclear ribonucleoprotein H3)
- IGHM (immunoglobulin heavy constant mu)
- ITSN1 (intersectin 1)
- MRPL15 (mitochondrial ribosomal protein L15)
- NMT1 (N-myristoyltransferase 1)
- NRF1 (nuclear respiratory factor 1)
- OLFML2B (olfactomedin like 2B)
- SYNRG (synergin gamma)
- ULK2 (unc-51 like autophagy activating kinase 2)
- ZNF783 (zinc finger protein 783)
- ZNHIT2 (zinc finger HIT-type containing 2)
- ZNHIT6 (zinc finger HIT-type containing 6)

Down-regulated or lower (13):
- ABHD2 (abhydrolase domain containing 2, acylglycerol lipase)
- AHNAK (AHNAK nucleoprotein)
- ALDH18A1 (aldehyde dehydrogenase 18 family member A1)
- ANKRD36BP2 (ankyrin repeat domain 36B pseudogene 2)
- AVEN (apoptosis and caspase activation inhibitor)
- CAPRIN1 (cell cycle associated protein 1)
- CLASP2 (cytoplasmic linker associated protein 2)
- DKK3 (dickkopf Wnt signaling pathway inhibitor 3)
- FAT1 (FAT atypical cadherin 1)
- IL1R1 (interleukin 1 receptor type 1)
- LPGAT1 (lysophosphatidylglycerol acyltransferase 1)
- RRP1B (ribosomal RNA processing 1B)
- STAT1 (signal transducer and activator of transcription 1)
